Gene set: Berbamine (dihydrochloride)_Panc 03.27
Species: Homo sapiens
Database: Harmonizome dataset Tahoe Therapeutics Tahoe 100M Perturbation Atlas
Description: Berbamine (dihydrochloride) perturbation in Panc 03.27 cell line (Tahoe Therapeutics)
Set type: drug perturbation
Association: gene-drug perturbation associations by differential expression of gene following drug perturbation
Measurement: gene expression by RNA-seq

Increased expression (100):
- GPRC5A (G protein-coupled receptor class C group 5 member A)
- NDRG1 (N-myc downstream regulated 1)
- IGFBP3 (insulin like growth factor binding protein 3)
- DDIT4 (DNA damage inducible transcript 4)
- PLEC (plectin)
- FUT8 (fucosyltransferase 8)
- GNPDA1 (glucosamine-6-phosphate deaminase 1)
- EZR (ezrin)
- EMP1 (epithelial membrane protein 1)
- NPEPPS (aminopeptidase puromycin sensitive)
- ANXA2 (annexin A2)
- ERO1A (endoplasmic reticulum oxidoreductase 1 alpha)
- PTMA (prothymosin alpha)
- LOC102724023 (glutamine amidotransferase class 1 domain containing 3B)
- TPM4 (tropomyosin 4)
- LDHA (lactate dehydrogenase A)
- CLIP4 (CAP-Gly domain containing linker protein family member 4)
- TMSB4X (thymosin beta 4 X-linked)
- TSC22D2 (TSC22 domain family member 2)
- TMEM123 (transmembrane protein 123)
- FN1 (fibronectin 1)
- JUP (junction plakoglobin)
- SVIL (supervillin)
- LMO7 (LIM domain 7)
- TPI1 (triosephosphate isomerase 1)
- PLAU (plasminogen activator, urokinase)
- ERRFI1 (ERBB receptor feedback inhibitor 1)
- UGCG (UDP-glucose ceramide glucosyltransferase)
- MAP3K13 (mitogen-activated protein kinase kinase kinase 13)
- LAMB3 (laminin subunit beta 3)
- IGF2BP2 (insulin like growth factor 2 mRNA binding protein 2)
- PTPRJ (protein tyrosine phosphatase receptor type J)
- RPL35A (ribosomal protein L35a)
- PLOD2 (procollagen-lysine,2-oxoglutarate 5-dioxygenase 2)
- KRT19 (keratin 19)
- KDM2A (lysine demethylase 2A)
- DAPK1 (death associated protein kinase 1)
- KDM3A (lysine demethylase 3A)
- PGK1 (phosphoglycerate kinase 1)
- SEMA4B (semaphorin 4B)
- HMGA1 (high mobility group AT-hook 1)
- RIOK3 (RIO kinase 3)
- INPP4B (inositol polyphosphate-4-phosphatase type II B)
- MBOAT2 (membrane bound glycerophospholipid O-acyltransferase 2)
- ESYT2 (extended synaptotagmin 2)
- DLG1 (discs large MAGUK scaffold protein 1)
- TRIO (trio Rho guanine nucleotide exchange factor)
- WDR45B (WD repeat domain 45B)
- MAML2 (mastermind like transcriptional coactivator 2)
- SLC2A1 (solute carrier family 2 member 1)
- NIBAN2 (niban apoptosis regulator 2)
- KDM5B (lysine demethylase 5B)
- BACE2 (beta-secretase 2)
- CD47 (CD47 molecule)
- USP3 (ubiquitin specific peptidase 3)
- MAP4K4 (mitogen-activated protein kinase kinase kinase kinase 4)
- P4HA1 (prolyl 4-hydroxylase subunit alpha 1)
- UBE2H (ubiquitin conjugating enzyme E2 H)
- HNRNPH1 (heterogeneous nuclear ribonucleoprotein H1)
- CLMN (calmin)
- F3 (coagulation factor III, tissue factor)
- GBE1 (1,4-alpha-glucan branching enzyme 1)
- AKT3 (AKT serine/threonine kinase 3)
- SERPINB1 (serpin family B member 1)
- CD2AP (CD2 associated protein)
- ITGB4 (integrin subunit beta 4)
- SLMAP (sarcolemma associated protein)
- RBPJ (recombination signal binding protein for immunoglobulin kappa J region)
- WFDC2 (WAP four-disulfide core domain 2)
- DYRK1A (dual specificity tyrosine phosphorylation regulated kinase 1A)
- LGALS3 (galectin 3)
- ARHGEF3 (Rho guanine nucleotide exchange factor 3)
- RALGPS2 (Ral GEF with PH domain and SH3 binding motif 2)
- MEF2A (myocyte enhancer factor 2A)
- MORF4L2 (mortality factor 4 like 2)
- PKM (pyruvate kinase M1/2)
- FMNL2 (formin like 2)
- GNAS (GNAS complex locus)
- GRID1 (glutamate ionotropic receptor delta type subunit 1)
- RLF (RLF zinc finger)
- HSP90AB1 (heat shock protein 90 alpha family class B member 1)
- RAB11FIP1 (RAB11 family interacting protein 1)
- ASS1 (argininosuccinate synthase 1)
- HBP1 (HMG-box transcription factor 1)
- POLR2A (RNA polymerase II subunit A)
- SKAP2 (src kinase associated phosphoprotein 2)
- SOX4 (SRY-box transcription factor 4)
- RYK (receptor like tyrosine kinase)
- ARF4 (ARF GTPase 4)
- TMOD3 (tropomodulin 3)
- LOC112694756 (uncharaterized LOC112694756)
- SULF2 (sulfatase 2)
- ANXA1 (annexin A1)
- RAB6A (RAB6A, member RAS oncogene family)
- HNRNPU (heterogeneous nuclear ribonucleoprotein U)
- LPP (LIM domain containing preferred translocation partner in lipoma)
- PARD3 (par-3 family cell polarity regulator)
- FAM13A (family with sequence similarity 13 member A)
- SYNE2 (spectrin repeat containing nuclear envelope protein 2)
- KIAA1671 (KIAA1671)

Decreased expression (100):
GAPDH, ITGA2, DCBLD2, WWC1, RPS27A, LAMA4, RPS6, NPM1, PCLO, LAMC2, UBC, IMMP2L, ETS1, TPT1, CTNND1, PARP14, PHLDB2, DSG2, RPS3, VCL, VMP1, HSP90B1, OSMR, THBS1, MACF1,
HIVEP2, ACTG1, NRIP1, SENP5, MT2A, MKI67, POTEF, RPS12, KRT8, DIAPH3, BCAR3, NCEH1, CANX, ARHGAP26, SMURF2, SENP6, ABTB2, RPL23, RPL26, SMYD3, STAT1, RPL12, RPS8, SMC4, IL1RAP,
RPL37A, BCL2L1, FAF1, GOLGB1, KRT17, APLP2, ZBTB20, RPS2, GOLGA4, IL6ST, NFKB1, HSP90AA1, NEDD4L, CTNNB1, NF1, RPL9, RAD51B, PLAT, GPHN, MUC4, STK24, CALM2, RPL19, FHIT, PLSCR1,
ACTN4, RPS29, RPS23, CMSS1, ATAD2, ZC3H13, EIF4A2, RPS13, NR3C1, ANKRD12, CTNNA1, LATS2, TNFRSF21, TGM2, RPS15, ARL15, RALGAPA1, RPL37, TMSB10, RNF19A, RASAL2, RPL31, VPS13B, ARB2A, RPL32
